# xamoterol

Organism: Homo sapiens
Source: Harmonizome dataset LINCS L1000 CMAP Chemical Perturbation Consensus Signatures
Set type: small molecule perturbation
Association: gene-small molecule associations by differential expression of gene following small molecule perturbation
Measurement: gene expression by L1000 assay

Increased expression (1):
EPHB2

Decreased expression (3):
PUF60, UBQLN2, CASP10
